Set: BRD-K67868012_PI-103_BT20_3_h_1.11_um
Species: Homo sapiens
Database: Harmonizome dataset LINCS L1000 CMAP Signatures of Differentially Expressed Genes for Small Molecules
Set type: small molecule perturbation
Association: gene-small molecule associations by differential expression of gene following small molecule perturbation
Measurement: gene expression by L1000 assay

Increased expression (30):
HLA-DPA1, SYNM, THBS4, TCF4, ARID5B, MYBPC1, SFRP1, BCL6, PLCB1, CLEC2B, SVIL, TXNIP, ASPM, TCN1, SLC19A2, SOX4, CCN2, OXTR, STS, PIP, CLPX, 1060P11.3, NIBAN1, DST, FABP4,
SERPINA3, KDM3A, CCNG2, PLIN2, APOD

Decreased expression (25):
SFN, SERPINB1, BHLHE40, CDC25A, IER3, CTSZ, PHLDA2, IGHM, CD24, IGKV3-20, HBEGF, VSNL1, CDKN1A, DNAJB1, IGL, FOSL1, CEACAM5, PGBD5, GADD45A, NOP56, SNAP25, CCND2, IGHD, S100A6, DUSP4
